Perturbed factor: RELA (DataSet_03_223)
Species: Homo sapiens
Database: KnockTF
Method: differential expression after knockdown or knockout of a transcription factor or cofactor; direction is not given

Most changed genes, in the source's order (500):
IFI6, LCE2A, AREG, CXCL10, IFI27, ITGA8, PI3, DTX3L, SLC16A6, IL24, SLITRK6, PARP9, PARP14, HERC6, TNFAIP3, IFI44, MMP3, IFIH1, COLEC10, SEMA6A, RELA, H1-4, IL6, HMGCS1, EPSTI1,
DDX60, SNORA38B, OAS3, EDIL3, PARP12, H3C7, CXCL1, SYTL5, LAPTM5, DCC, H4C11, ICAM1, MMP10, PDE5A, HMGCR, IRAK2, NFKBIA, LCE1F, EBF1, H2AC8, H4C13, SOD2, H2AC4, CTSS, RPS6KA3,
MIR222, RRAD, NUAK2, SCD, CYP1B1, PLSCR1, H4C3, BMP2, SAMHD1, LRRN3, INSC, STAT1, TOP2A, GPR37, CCL2, GPNMB, IL1B, LPCAT2, CSF3, MX1, CCNA2, H3C1, ADAMTS1, C3, LRIG1,
FAM180A, DACH1, IFIT3, COL8A1, H3C12, CPA4, PPARG, RGS5, H2AC19, H3C2, MASTL, PRKACB, IL1A, MITF, DSEL, TRIM14, KITLG, IFIT5, H3C15, IL13RA2, DPP4, H2BC17, KRTAP1-5, CLCN3, MIR635,
ASS1, DIO2, SMAD1, APOL6, HGF, MELK, VWA5A, NPC1, H4C6, TRNP1, ARRDC4, DPYSL2, MGAT5, SLC14A1, BIRC3, IFI35, INMT, CDKN2B, CKAP2L, DTL, H2AC11, H2BC14, TNFRSF10D, PDIA3, SSRP1,
POSTN, CDC23, PTGS2, SNORD113-2, CXCL2, ABCB1, RNF128, MMP16, MT1G, IFNE, RPS6KA6, MIR147B, CFH, A2M, DDX60L, H4C2, IGFBP4, PLXDC2, ID2B, MEST, LAMA4, BCL2A1, ACSL4, SLITRK5, SNORA22,
LYST, XAF1, SRGN, SKA1, H2BC7, MSH2, PROS1, PCDH18, IL11, EPB41L5, H2BC10, SAA1, RNF144B, ADAMTS9, KRTAP4-12, POMK, KCNN3, CXCL5, LOC100129550, TMPO, PCDH9, GBP1, CTDSPL2, TAP1, RNU4ATAC,
SHISA2, IL33R, CHST15, ARNT2, UGCG, ZNF804A, PRIM1, GINS1, CCDC68, GRIK2, LY96, NDUFAB1, TRIM21, ULBP1, CXCL6, MYPN, SNORD75, EYA4, KIF11, ADAMTS19, CYP26B1, ID1, CHRM2, H2AC21, TREM1,
FEN1, PLK4, SAMD9, NUSAP1, ATP6V0A1, DNAI3, HK2, SNORD82, SYT16, BGN, SEMA6D, EREG, SLC7A1, SERPINB7, STARD4, SNORD32B, IDI1, INSIG1, CAMK1G, C6orf62, ETV1, CYP2S1, KCNN2, RMRP, TFAM,
CCL3, ATP10D, H4C4, ATP6V0D2, GRPR, PLAT, TMEM132A, PBK, MVD, RIGI, LCE2B, TMEM35A, EDNRB, ABCC3, CDK17, MIR1208, H2AX, TACR1, CA12, TRANK1, CPNE2, TMOD1, BDKRB2, MIR518B, CCL3L3,
DRP2, SMOC1, CCNB1, SLC4A8, IL1RAPL1, H4C15, RAPGEF4, SQLE, TAF15, SAMD9L, ASPM, TPP1, ATAD2, STIL, TRIP13, IFIT2, MIR329-2, EIF2AK2, AKR1C1, SYT14, SLC39A10, SMC4, ZC3HAV1, SLC6A15, JAG1,
FANCI, MIR604, ROBO2, SLC2A3, SVIL, CLGN, CROT, RFC5, GEN1, ACAT2, ZWINT, WFDC21P, SNRK, CDC20, CSRP2, KCNK2, MCM7, LRRC15, MCM6, SRPRA, POU2F2, UACA, NDP, IRAG1, OR4F15,
COL3A1, GBP3, TSPAN13, ITGB3, SNORD114-2, GALNT1, USP18, MIR329-1, GPCPD1, ITPR1, SNORA70E, IGF1R, PLCB1, ARSJ, FMN1, RASGRP3, TBC1D19, TMEM156, RAB38, USP1, NIPSNAP3A, TOM1L1, RFTN2, KCTD12, ZNF404,
FOXD1, CCBE1, ESCO2, CENPU, FAM171B, PCDH10, ITGA1, GAS6, ARHGAP11B, PSG2, TNIP1, RRM2, RHOJ, TMTC1, EDNRA, CSTF3, ITPR3, IGFBP5, SLC9A6, POLA2, HSD17B7P2, BRCA2, MANBA, ERAP1, SRPX2,
PRNP, TNFAIP6, SLC40A1, N4BP2, VNN1, WDR76, TMEM38B, SENP1, LRRC1, USP47, JPT2, FRY, CDC6, MKI67, MSN, ANO4, SHCBP1, ZNF271P, PPP1R3C, PCLAF, C1RL, SNORD60, EPAS1, DCBLD2, USP53,
NRIP3, HJURP, AKR1C2, SNORA31, WFDC1, ZNF93, FOXC1, PIK3CG, ACTA2, RPLP0P2, MCM3, FBXO32, MTA2, NDC80, SECISBP2, SNORD78, H2AC20, RGS2, SPEN-AS1, INPP4B, SLC7A11, MFSD1, ANLN, SCARNA12, SLC35A5,
DISP1, WDR54, PTGER4, FST, ABCA1, SAT1, PRC1, PTPRF, PRPS1, MID2, ARSK, DLGAP5, SMS, SVIP, CDH11, SNORD99, GOLT1B, OTUB2, HSDL1, NRG1, KLHL12, SLC2A13, NIPAL3, LMNB1, HAS2,
MRGPRX3, LGALS3BP, CSTF2T, SLC30A7, PPIF, CSGALNACT1, GPR135, MAN2A1, ISG15, CXCL8, JUP, RAB31, H2BC9, SLC2A14, SNORD8, TYMS, RFC3, DTNA, CNN1, CKS1B, FBLN5, CDC25A, STING1, OXR1, MRPS10,
PKIA, SNORA70C, NCAPG2, CNTNAP1, MCM8, HELLS, LIPG, SLC4A7, ANKRD1, NCAPD2, PSME2, MBOAT1, ADK, POLD3, TBX5, DHCR24, ANGPT2, EHF, ACTG2, DDIAS, WASF3, S1PR3, RGL1, DORIP1, GGCT,
FOXM1, HLA-B, RABL3, OAS1, UBE2M, SECTM1, ANGPT1, POLA1, ZDBF2, SNORA26, RBM24, HECW1, PLEKHA1, ALDH1A3, CLU, ABLIM3, H2AC15, KIF18A, SNORD114-16, ZNF697, SLC7A14, CYP51A1, CCNB2, SRR, MGC12916
